Organism: Homo sapiens
Source: Harmonizome dataset CM4AI KOLF21J CRISPRi Gene Perturbation Atlas
Set type: gene perturbation
Association: gene-gene perturbation associations by differential expression of gene A following perturbation of gene B
Measurement: gene expression by RNA-seq

Increased expression (347):
CTRL, CACNA1F, COL8A1, SCNN1G, GABRA1, MYCT1, SLC5A12, SPRR1B, ADAMTSL4, PCDH9, HPGD, TDRD7, TMEM217, CRH, TTLL2, IL17RC, SHC2, PSMC2, A4GALT, ADCK5, RSPH6A, SLC16A11, SYBU, PDYN, RAB19,
WNT3A, TMEM151A, GLYAT, UPB1, SYNPO2L, CCDC60, OR2AG2, MROH6, CCDC38, SERTM1, SLC22A3, CFAP53, CLCF1, PFKFB1, TWIST2, LPO, MYOZ1, FLNC, CLNK, C17orf78, DNAH8, DNAH5, DNAH6, LVRN, ITIH2,
MYL3, YY2, LGR6, NPIPA7, C1R, NCCRP1, BRF2, ADH4, EIF1AD, DENND6B, CPLX4, CPLX1, TMC2, NAALAD2, ATG4A, ANXA1, PRH1-TAS2R14, ZNF70, YPEL4, ROPN1L, SCEL, PNLIPRP2, MYH3, UNC5CL, ACTA2,
DUSP1, NHLH1, ZNF441, SPATA2L, SPATC1, ADORA2B, C6orf47, STING1, NSG2, SCPPPQ1, IRF2-DT, RPS21-DT, IFT70A, SHISAL2A, H3C4, CLEC20A, TMEM225B, DNAAF6, JHY, SCAND3, ALKAL1, CFAP418, BMAL1, LAMA3, TBC1D9,
GDA, OAS3, TM6SF1, E2F2, CPED1, SLC22A16, GPR6, LHCGR, CD6, MYO7A, BTN3A3, PARP6, CDH9, SLC26A3, MAP1LC3A, CACNA1G, LGALS7B, STAC3, ATP6V1G2, PCDHGC3, ASIC1, RRBP1, C6orf118, ARHGEF38, MYH15,
INAFM1, FLT3LG, GOLGA7B, CLIP4, ZBTB12, IRF9, MPEG1, NGFR, NANOG, TBC1D10A, SWSAP1, OAZ3, TMED6, SH2D4B, NPBWR1, CBX4, ENTPD2, PCDHGA5, P2RY11, CCDC184, MAP3K19, TIGD3, CPZ, KLHDC9, KRTAP5-11,
PSD, EDN1, DDX60, LETM2, S100A14, LZTR1, ETNPPL, CYP2C18, CCDC74B, MUC16, SOD3, CDK20, FAT2, CSDC2, GSDMA, EFCAB12, ZNF653, ADAP2, SPATA17, SPRYD3, SLC22A2, ARHGAP40, TM4SF19, PSMB6, AOAH,
NRP1, PCDH17, SLC31A2, KLK8, CHIT1, GADD45G, VSTM5, MESP1, CFAP69, EPHA8, SCNN1D, PLD6, KIFC2, DLEC1, CSPG4, TGM5, AGBL4, SUN3, ADM5, SUN2, GLT6D1, OR2H2, POTEI, KCNJ11, ADIRF,
HTR4, METTL24, ARL11, REEP1, ADGRF3, SYTL5, TMSB10, SULT1C3, PIK3R5, RGPD5, ID4, PAGR1, DCUN1D4, BAZ2A, NDUFB2, TNKS, SLC2A14, ZFPL1, PHPT1, ZNF273, ZFP82, CGREF1, MAP3K13, ADRA2B, IK,
H2AC20, KPNB1, LDHB, RRP8, MED10, SEC13, NSMCE3, GRM7, RNPEP, PABIR2, NAPB, GORAB, PRSS23, SP3, MTARC2, LPP, NDEL1, MTMR3, TOMM7, MRPS18B, IQCB1, HIC2, TMBIM4, TXNDC17, VRK2,
AMBRA1, BCL2L13, FAM171A1, EXOSC6, UQCRH, VCP, MDGA2, CTU2, PRDX2, TLCD3A, XYLT1, GNG5, RBM14, SACK1D, GNL3, GRINA, GEN1, HEMK2, PLEKHA4, LENG1, STRIP2, HES1, PDE5A, EZH2, MTRES1,
RPS4X, JPH1, UBE2G2, PIP4K2B, RPL39, HSPA1B, MIMS1, PIR, KANK2, COQ6, GPSM3, MYL7, HIGD1B, CPNE5, NUDT19, UBE2D1, B3GALT1, HELZ, SPATS2, DHPS, RHOC, TUBA1B, ADPRHL1, MYLK4, HEPHL1,
CTSK, TRMT10A, GSTP1, CNPY4, C16orf46, FN3K, RNF112, ZNF546, DLGAP3, CRHR1, SULT1C2, LECT2, COG1, TIFA, CDRT4, MOSPD3, VASH1, KCNJ13, MROH5, ANO9, MAPK8IP1, CDHR2, CTSD, NDUFA12, BBS9,
PHYH, DNAJC14, ERI3, APH1A, GID8, TNFRSF10B, RABAC1, KIRREL3, MFSD2B, DLL1, TLE2, PHYHD1, CA1, GUCA1A, NLRC4, SARS1, PYCR3, ZBED4, IFNAR2, MLLT3, EDIL3, C11orf24

Decreased expression (198):
PLBD2, ANKRD34B, TGFB1, GALK1, INVS, AGBL5, SYTL1, PLXND1, HIVEP3, TIMP3, MEMO1, ADCYAP1R1, ATRX, MRPS23, CXCL12, FNTB, USP15, GPR27, TMEM185A, TRMT10B, PHOSPHO2-KLHL23, SP2, PBX1, DGKK, CCDC80,
AXIN2, NUDT10, SHROOM2, MBTPS2, MAP4K2, LANCL1, ANGPTL1, ZC3H18, COL4A5, ANKRD18A, FAM149A, NR6A1, FKBP14, NSL1, ZUP1, TSPAN3, M1AP, PREX1, ANTXR2, PNPLA6, JAK3, KCTD3, GNPNAT1, TBC1D19, GK,
POU2F2, ABI2, HVCN1, C17orf67, MKS1, PIDD1, BBS2, HSPBP1, STIM1, ILF3, ZNF462, CREBRF, FREM1, PLAUR, QPCTL, GTPBP8, ST6GAL2, SELENOV, GPD1L, ETV2, PER2, FKBP6, DNAI3, ATP8B3, DPYSL4,
PLAAT5, METTL27, ACHE, FKBPL, WDR5B, CEACAM1, CAPN12, ZNF780A, OSCP1, HRH3, PLEKHG4, CLDN23, CP, PTGES, PPP1R18, CCDC69, HSPA12B, ZMAT5, ABHD14B, CORO1A, BST1, TFF3, BATF3, KLHL31, FAM110C,
ASXL3, PHLDA1, HHLA1, CHSY3, DNAJB9, ZNF316, ZNF829, SLC9B1, DPEP3, C4orf51, OSCAR, APCDD1L, TSPAN15, PCED1A, CPEB2, SLC10A7, FBXO32, ERMAP, UNC5A, TRAF2, TM4SF18, BCL6, JMJD4, GLB1L, TTC32,
FLVCR2, NOL4, STAG2, WARS2, SMIM3, MAN2B1, SLC16A9, EFNA2, XPA, RPP25L, SLC36A4, TNNI3, SACK1E, CHIC1, TMLHE, TTC21B, BCL7C, IMP4, NPAS3, LLGL2, NEDD8, RNF208, SHOC1, UGP2, ZNF354C,
GTPBP1, EPB41L2, PCCA, ZFP1, MERTK, C19orf81, NPEPPS, VSTM2L, GDPD1, CLDN4, TAP2, RXRB, TBC1D30, NDRG4, PROS1, TMEM131L, C1orf52, GPC5, ADCY2, HACD3, SAT1, ADAMTS2, SH3GL1, MICAL3, PARD6A,
VIPR2, TIPARP, CCDC71L, PEPD, ZNF219, LIN7C, GNB1L, ZNF580, ZNF785, XPO7, MAP9, EVC2, FCHO2, PCDH1, DCTN6, SGIP1, PPFIBP2, EGF, LYSMD4, XKR6, CLDN12, VMA12, GLB1

Gene set: GAK
cyclin G associated kinase. In all eukaryotes, the cell cycle is governed by cyclin-dependent protein kinases (CDKs), whose activities are regulated by cyclins and CDK inhibitors in a diverse array of mechanisms that involve the control of phosphorylation and dephosphorylation of Ser, Thr or Tyr residues. Cyclins are molecules that possess a consensus domain called the 'cyclin box.' In mammalian cells, 9 cyclin species have been identified, and they are referred to as cyclins A through I. Cyclin G is a direct transcriptional target of the p53 tumor suppressor gene product and thus functions downstream of p53. GAK is an association partner of cyclin G and CDK5. Two transcript variants encoding different isoforms have been found for this gene. [provided by RefSeq, Nov 2013] (NCBI Entrez Gene Database, 2580)
